Perturbed factor: Hoxa5 (DataSet_11_302)
Species: Mus musculus
Database: KnockTF
Method: differential expression after knockdown or knockout of a transcription factor or cofactor; direction is not given

Most changed genes, in the source's order (500):
Mmp24, Ttc9c, Tgfbi, Xrcc6, Cactin, Npr1, Phkb, Slc38a3, Adamts5, Cmtm3, Mettl16, Plcl1, Rnf34, Camkk2, Ciao1, Grem2, Hey1, Hsf4, Ipp, Mapt, Mbd1, Nit1, Ppp2r3c, Rest, Rps6ka6,
Sema5a, Trit1, Dact1, Capns1, Cenpf, Dgki, Dock5, Fgf14, Gnl3l, Hoxc4, Igsf9, Rhobtb2, Slc25a16, Trabd2b, Tubgcp5, Astn2, Megf11, Pccb, Pkd2, Rpl3, Scaf11, Tmem240, Wdr45, Akap9, Asb7,
Cdc7, Cdyl2, Dgkh, Ext2, Htra2, Itgbl1, Lemd2, Lhx4, Nacc1, Pdzd4, Pip5k1b, Pole, Pou3f3, Rabl6, Rpl8, Rrm2b, Sh3d19, Sptbn4, Tbr1, Tube1, Wdr45b, Wnt2b, Angpt1, Lmbrd1, Myo1e,
Ckm, Rad52, Rce1, Rufy3, Usp48, Egr1, Macrod2, Myh2, Kdm4c, Aip, Alg8, Ap3d1, Arhgap33, Ccdc120, Cct4, Cdkn1a, Celsr2, Clec16a, Ctnnal1, Cyba, Daam2, Depdc5, Dera, Dock2, Dse,
Dzip1l, Entpd4, Ephb3, Epm2a, Gbx2, Gga1, Gmeb1, Gng11, Hoxb4, Ints2, Itgav, Kcna1, Kif21a, Nin, Ntrk3, Phactr1, Pknox1, Pou2f2, Prx, Psmd6, Rcc2, Rnh1, Rpl10a, Scn1a, Sec61a1,
Sel1l3, Sigmar1, Sipa1l3, Skil, Supt7l, Syne3, Tgif2, Thap7, Tmed10, Tmem115, Tpx2, Ubl7, Vash2, Vps4b, Znfx1, Angel1, Cacna1e, Aldh1a2, Dusp4, Lrrtm2, Ngly1, Scyl1, Sptb, Atp6ap2, Drap1,
E4f1, Hace1, Lrrc49, Nop14, Plekha5, Pou3f1, Pygo2, Sv2a, Ugcg, Unc13a, Zdhhc8, Crtap, Uty, Eno1, Isl1, Mccc1, Meis3, Ptpn6, Scamp2, Zic3, Vsnl1, Adcy9, Cdc42bpb, Ep400, Lrrtm3,
Wdr47, Kcnn3, Nfic, Thbs3, Unc45a, Taf9b, Adamts17, Ado, Agk, Ahi1, Alk, Anxa6, Arhgef17, Asb1, Atp2b4, Banf1, Bmper, Brsk2, Cacna1b, Ccdc85b, Cd2ap, Cdk4, Cdkal1, Cecr2, Cep290,
Cers6, Cox4i1, Cpxm2, Ctsc, Dennd2c, Dkk1, Dnajc17, Dpm1, Duox2, Elk1, Elp4, Emc1, Enpp1, Epn2, Ercc3, Frg1, Drc4, Gga3, Gli2, Hsp90ab1, Iars1, Irak1bp1, Kcnq3, Kcnt2, Klf12,
Krt19, Ldhb, Lrch1, Lrch3, Lrrc73, Lrrc8d, Lrrk1, Malat1, Map3k10, Mapk10, Mctp2, Mov10, Mpp7, Myl6b, Myrf, Nabp1, Nek1, Nfkbil1, Nptx1, Nrip3, Nt5dc2, Nxph4, Omd, P4hb, Pax9,
Pdap1, Phf19, Plin3, Plxna1, Ppp1r16b, Ppp1r3a, Prkcsh, Psmd12, Psmd13, Ptdss1, Rapgef5, Ror1, Rpia, Rpl10, Rpl18, Rpl18a, Rpl35, Rpl7, Rps28, Rrp8, Safb, Sall1, Scara3, Slc16a13, Slc22a15,
Slc25a14, Slc25a39, Slc40a1, Slitrk2, Snrk, Srgn, Stk36, Taf8, Tbc1d25, Tenm1, Tes, Tk1, Tmem179, Tmem222, Tmem229b, Trak1, Trank1, Trim9, Trmt13, Tspan12, Ttll4, Tulp3, Tyk2, Uaca, Ubc,
Vat1, Vil1, Vps29, Wdr59, Zhx2, Zmym5, Mid1ip1, Ints4, Mvb12b, Fam78a, Nat10, Rnf167, Blmh, Dot1l, Foxl2, Klhdc4, Magoh, Myo6, Pds5b, Pex5, Ttc39b, Akap11, Btbd3, Cct6a, Fam20c,
Fnta, Gpc1, Gpr88, Phf2, Pofut1, Samd12, Slc35a5, Stk4, Trib1, Trim46, Id4, Thsd4, Hdac9, Vmp1, Rps2, Gnpda2, Herc2, Myh7b, Npas2, Sh3pxd2b, Cdkn3, Acvr1b, Actg2, Adam11, Apaf1,
Arhgap32, Atxn7, Cdc16, Cdh13, Clvs2, Cnp, Col3a1, Ctps2, Cyp26b1, Dhrs11, Dpp3, Ehbp1l1, En1, Fbxl7, Fbxo42, Frmd3, Grm4, Kcne4, Lasp1, Ldha, Lmnb2, Lrfn4, Lrrn2, Med10, Mepce,
Mki67, Morn4, Nfxl1, Nup133, Oaz1, Pdha1, Plcb1, Plekha3, Plekhh1, Ppp1r15b, Prickle3, Prr16, Rab11fip5, Rad50, Rbm15b, Rhbdl3, Rpl6, Sfrp4, Shox2, Simc1, Slc39a11, Snx19, Ttc28, Tubb4a, Wdr35,
Wwtr1, Zfp90, Polr1a, Ano4, B4galt5, Lta4h, Hid1, Atf7ip, Cdk18, Dnm3os, Pard3b, Rpl34, Slco5a1, Tpst2, Ckap4, Dgat2, Slc35b3, Atp6v1g1, Bcl11b, Bms1, Ccdc85a, Col6a2, Dst, Exosc8, Fibp,
Hmcn1, Inpp5b, Lmbr1, Lmo7, Myo19, Nr1h3, Odc1, Otud7a, Plekha7, Ppm1d, Rps6, Sema6c, Sfmbt1, Sgpl1, Trpc6, Wdr36, Rgma, Tbc1d10a, Dlx5, C1qtnf1, E2f5, Map4k5, Rps6kc1, Trpc3, Zcrb1,
Isoc1, Zbtb34, Cacna1i, Commd9, Dis3, Ercc2, Fgfr3, Fip1l1, Hspb7, Lgi2, Pnrc1, Polr2g, Slc12a5, Tbc1d9b, Tmem151b, Usp54, Mybl1, Gfpt1, Axin1, Fam219b, Syt11, Stc1, C2cd2l, Tfec, Atf5,
Foxd2, Kcnab1, Mgrn1, Myo7a, Pde4b, Fjx1, Irf2bp2, Tmed5, Clstn3, Hspa4l, Pi4ka, Triobp, Rnf149, Iffo2, Dhx16, Vgf, Lrrc42, Dok4, Casq1, Palmd, Pcolce2, Mfap3l, Jag2, Dld, Fkbp4
